Organism: Homo sapiens
Source: Harmonizome dataset Carcinogenome Chemical Perturbation Carcinogenicity Signatures
Set type: small molecule perturbation
Association: gene-small molecule perturbation associations by differential expression of gene following small molecule perturbation
Measurement: gene expression by L1000 assay

Increased expression (22):
CYCS, MAP7, STIMATE, CHMP6, CLPX, P4HTM, NOTCH1, RPL39L, HDGFL3, SQOR, CBR3, SATB1, NOL3, GPATCH8, PPIE, GATA2, GPER1, HEBP1, PLSCR3, CHN1, DIPK1A, RRS1

Decreased expression (12):
CDC20, CHMP4B, CASP7, PEG10, GNAS, HMGCS1, ZMIZ1, RNF167, OXA1L, BIRC2, TRPM4, CAB39

Set: CRCGN009_HEPG2_24H:P11
dibenzo-p-dioxin 2.47 um perturbation at 24 h in HEPG2 (Carcinogenome)
